Organism: Homo sapiens
Source: CM4AI KOLF21J CRISPRi Gene Perturbation Atlas, Harmonizome

Up-regulated genes (271):
KCNH8 WFDC10A INSRR CLDN9 CLRN1 NWD1 BCHE PATE4 DDX11 CLN6 CRHR1 GPRC5A SACK1A PCDHGB1 GPR83 ARHGAP26 RSPH10B2 CXCL14 TMPRSS6 BRPF1 PRR18 TRIM50 COPZ2 PSMA8 PRB2
SLC9A2 CLCN2 GOLGA6L7 OCM ABCA12 FXYD3 ADCY4 LY6G6C DPRX ATAD2 KRT222 NLRX1 HSPB9 GSTA1 LMX1A ITGA10 NDRG1 SCIN NFKBIE F9 MINDY4B NT5C1A GPR78 NLRP10 CLIP3
IRX1 SIK2 HUS1B TMEM216 FBXW7 PRDM6 ACE2 ZNF836 TMC8 SOSTDC1 ARSH PADI1 ASIC4 TCERG1L TRIM7 HHLA2 MAGI2 LOC124903372 ZGPAT SLCO2B1 SLC6A12 UBTD2 APOL5 CYP11A1 CALCA
SAG LTK CERS3 LDHC FOCAD PMIS2 INSM1 SLC35G5 HKDC1 TAF7L ARHGEF35 EMP1 FAM228B SP1 RTL9 RNASE6 RAB40A NPC1L1 USP26 TEX53 CYP4Z1 CEBPE OR56A3 CCDC178 TGM2
MT4 OTOF P2RX2 EVPL CARD6 TEX12 TYR USP50 RPGR PNISR U2AF2 NR1H4 ACSM4 NIPAL4 AVPR2 MAGEA2 CHAD LYZL6 LHFPL7 SHOX2 VSTM2B NRIP2 TSPAN1 CLXN FAM3D
CLCNKA C10orf90 P2RY6 STAC3 TNN OOSP3 GRID2IP NPIPB4 MUC6 SLC11A1 OSR2 CMKLR1 LEP SLC13A2 MYZAP ARRDC5 STAG3 NHSL3 DDX53 SPDYE16 NMUR2 USP24 SMTNL1 ACER1 GMDS
ERFL RELN ZNF561 MYBPH TNS4 GPR142 UCP3 PTPN7 SLC11A2 SP9 ZNF493 HORMAD1 OPRK1 OR5P3 TENT5C XYLT1 SLC6A4 ZNF792 LY96 RNF224 CA4 CNBD1 KIAA0586 SOX8 C17orf113
TM4SF1 POU5F2 TNFSF15 GPR21 SLC46A2 FXYD2 PEX5 SQOR ZNF558 HEATR5A SYCP2 SLX1A RAD51AP2 CAMK1G SMIM38 FAM177B PODN FBXL13 SMAD2 MEPE FAM209A MIER3 SERPINA11 TTC36 PSME3
FLYWCH2 MT1M LEKR1 MRPL17 SIX3 TRPC5OS NPSR1 CHRFAM7A ACOT12 THEMIS DENND4A PCDHGA7 CACNA1E ATP13A4 SRP68 TSR3 CHST5 KISS1 WDR70 TGFB3 GOLGA6B RSAD2 ATP13A5 C6 AQP6
MUCL3 MORN5 SLC24A5 LY6G6D COL9A3 TCP11L2 C20orf144 SMLR1 PRSS57 GAPDHS NFKBIL1 FPR1 C1GALT1C1L ZNF518B SPON2 SPMIP1 TBK1 FBXO40 PRB4 DYDC1 SLC38A3 LITAFD ENPP6 LRRC10B EPHA10
PPEF1 FGFBP2 COX5A C1orf105 TMEM71 GPR22 IFNAR1 SIGLEC16 PNPLA1 ROPN1L BPIFC HNF1B GBA3 OVCH2 GATA3 FNDC9 GNL1 SERPINB5 EPN3 ADCY3 FBXO9

Silenced gene: HOXD1
